Organism: Homo sapiens
Source: Enrichr library LINCS L1000 Chem Pert
Set type: genes differentially expressed after treatment with a drug or compound
Resource: https://clue.io/

Up-regulated or higher (37):
- CCR3 (C-C motif chemokine receptor 3)
- C5 (complement C5)
- STEAP1B (STEAP family member 1B)
- CYP2W1 (cytochrome P450 family 2 subfamily W member 1)
- ADAM10 (ADAM metallopeptidase domain 10)
- IGF1R (insulin like growth factor 1 receptor)
- FBXO9 (F-box protein 9)
- DYNC2LI1 (dynein cytoplasmic 2 light intermediate chain 1)
- COLQ (collagen like tail subunit of asymmetric acetylcholinesterase)
- PTMA (prothymosin alpha)
- NPHP4 (nephrocystin 4)
- IGSF3 (immunoglobulin superfamily member 3)
- PTK2B (protein tyrosine kinase 2 beta)
- ABCC8 (ATP binding cassette subfamily C member 8)
- AMPD3 (adenosine monophosphate deaminase 3)
- EXT1 (exostosin glycosyltransferase 1)
- CRYGC (crystallin gamma C)
- DNTTIP2 (deoxynucleotidyltransferase terminal interacting protein 2)
- TRIM13 (tripartite motif containing 13)
- ADCY9 (adenylate cyclase 9)
- WASHC3 (WASH complex subunit 3)
- CEP76 (centrosomal protein 76)
- GRID2 (glutamate ionotropic receptor delta type subunit 2)
- MNAT1 (MNAT1 component of CDK activating kinase)
- ATP5MG (ATP synthase membrane subunit g)
- CDH3 (cadherin 3)
- ADH5 (alcohol dehydrogenase 5 (class III), chi polypeptide)
- ERG28 (ergosterol biosynthesis 28 homolog)
- HSD17B11 (hydroxysteroid 17-beta dehydrogenase 11)
- FCAR (Fc alpha receptor)
- NPRL3 (NPR3 like, GATOR1 complex subunit)
- SNCA (synuclein alpha)
- ASRGL1 (asparaginase and isoaspartyl peptidase 1)
- COL19A1 (collagen type XIX alpha 1 chain)
- SLC27A3 (solute carrier family 27 member 3)
- CD40 (CD40 molecule)
- RBM15B (RNA binding motif protein 15B)

Down-regulated or lower (3):
- BSPRY (B-box and SPRY domain containing)
- DKK3 (dickkopf Wnt signaling pathway inhibitor 3)
- GRTP1 (growth hormone regulated TBC protein 1)

Set: CPC014 HA1E 6H-gefitinib-10.0
